Organism: Homo sapiens
Source: Harmonizome dataset LINCS L1000 CMAP Signatures of Differentially Expressed Genes for Small Molecules
Set type: small molecule perturbation
Association: gene-small molecule associations by differential expression of gene following small molecule perturbation
Measurement: gene expression by L1000 assay

Increased expression (77):
LIMCH1, MMP7, LAMP3, EXT1, MEIS2, PEG10, H2AC6, NR3C1, FGG, CLC, TBX2, TNNT1, CASP10, CLEC2B, RGCC, LCN2, PYCARD, ICAM2, PLAC8, DIPK1A, HDAC9, TNFSF10, JCHAIN, H1-2, 1060P11.3,
UBE2J1, EMP2, HBB, EDN1, AZGP1, ATP11B, CDC42EP3, H2BC5, GULP1, FUT1, SUSD4, ACP3, ASS1, PIK3CA, UBE2L6, LPAR6, CRABP2, WT1, TSPAN12, ADAM10, VTCN1, ATP2C1, CDC50B, QPCT, CASP1,
ST6GALNAC5, ADGRL2, DEPP1, PLA2G4A, HPGD, NRP1, IGFBP5, ATF3, PTGS1, ID4, KDR, DOK5, DNMT3A, MAFF, TENT4A, SCGB2A1, AQP3, OLFM4, FLOT1, MUC16, BCAM, CXCR4, IFI16, SCUBE2, SRGN,
CYB5A, KCNS3

Decreased expression (47):
- TCN1 (transcobalamin 1)
- CDK2AP1 (cyclin dependent kinase 2 associated protein 1)
- FOLR1 (folate receptor alpha)
- PRKCZ (protein kinase C zeta)
- F13A1 (coagulation factor XIII A chain)
- TESC (tescalcin)
- MAP7 (microtubule associated protein 7)
- CST3 (cystatin C)
- NOP56 (NOP56 ribonucleoprotein)
- SET (SET nuclear proto-oncogene)
- TGFBI (transforming growth factor beta induced)
- FA2H (fatty acid 2-hydroxylase)
- PAK1 (p21 (RAC1) activated kinase 1)
- ALDH1A1 (aldehyde dehydrogenase 1 family member A1)
- PLCB4 (phospholipase C beta 4)
- AGR2 (anterior gradient 2, protein disulphide isomerase family member)
- H2AX (H2A.X variant histone)
- COL5A2 (collagen type V alpha 2 chain)
- PEBP1 (phosphatidylethanolamine binding protein 1)
- FUCA1 (alpha-L-fucosidase 1)
- STAT1 (signal transducer and activator of transcription 1)
- CPVL (carboxypeptidase vitellogenic like)
- GOLGA8A (golgin A8 family member A)
- PCLAF (PCNA clamp associated factor)
- CCL18 (C-C motif chemokine ligand 18)
- PDK4 (pyruvate dehydrogenase kinase 4)
- MCOLN1 (mucolipin TRP cation channel 1)
- RPL37A (ribosomal protein L37a)
- SRSF6 (serine and arginine rich splicing factor 6)
- SNRPB (small nuclear ribonucleoprotein polypeptides B and B1)
- RCAN1 (regulator of calcineurin 1)
- TSPAN8 (tetraspanin 8)
- HOXC6 (homeobox C6)
- TFF3 (trefoil factor 3)
- TFF1 (trefoil factor 1)
- FABP5 (fatty acid binding protein 5)
- PRSS3 (serine protease 3)
- PCNA (proliferating cell nuclear antigen)
- NFIB (nuclear factor I B)
- LOXL1 (lysyl oxidase like 1)
- G0S2 (G0/G1 switch 2)
- PCDH9 (protocadherin 9)
- LRRFIP1 (LRR binding FLII interacting protein 1)
- TYMS (thymidylate synthetase)
- TNFAIP6 (TNF alpha induced protein 6)
- GSN (gelsolin)
- SERPINE2 (serpin family E member 2)

Gene set: BRD-K96271548_COUMARINIC ACID METHYL ETHER_HCC515_24.0_h_10.0_um
